Gene set: Main Targetable Tumor-Specific Antigens GSE127825 1
Species: Homo sapiens
Database: Enrichr library RNAseq Automatic GEO Signatures Human
Study: GSE127825
Set type: genes differentially expressed between conditions of a GEO RNA-seq study

Up-regulated or higher (250):
SDC4, DEGS1, AKIRIN2, SERPINB5, CDV3, CPEB2, CYCS, ELOC, TUBA1C, CD83, TUBB2A, TGFBR1, NT5C3A, RIPK2, ATP6V1D, HSPB8, PLK2, C3orf52, CTD-2331H12.8, ARL4A, TANK, ZBTB21, KCNK1, MORF4L1, LAMC2,
TMEM70, YWHAQ, GPN1, NRIP1, B4GALT1, C1orf198, ABTB2, HAT1, PDIA3, FBN2, LAPTM5, BPGM, BACH1, ABHD5, MORF4L2, SKP1, PANX1, CFL2, RTN3, NFATC1, TERF2IP, HERPUD1, NETO2, SYPL1, BIRC3,
UBE2N, CYP51A1, ZNF256, EHD1, RNF122, DNAJB11, ANXA1, E2F6, UGDH, H2AZ1, IPO7, HSPA5, HSPA4, CHGB, CCT2, DIPK2A, RRAS2, TRMT10C, ATP6V1B2, PLAGL2, TGIF1, BMAL2, THAP2, SRGN, NRP2,
HSPA13, PTX3, INSIG1, RPS13, EIF1B, LIF, ICAM4, ETS2, B4GALT5, TIFA, SLC39A14, TM4SF1, MED21, PTTG1, XBP1, IFNGR1, PFKFB3, COPS3, GPHRA, LGMN, TRIM16, CALM2, CCDC85B, BIRC2, RAN,
GNAI1, ICAM1, NOCT, C21orf91, PCNA, RND3, LAPTM4A, GCNT4, HIVEP2, COPS4, PTP4A2, GCLM, PPP6C, DYRK3, RRAGD, HMGA1, MFHAS1, MAPKAPK2, MTRNR2L10, RNF139, KLHL41, MAP2K1, NFKBIE, YWHAE, TIMM17A,
AC013264.1, PTGES3, FBXO30, GADD45A, NFE2L2, TMED7, TNFAIP3, DNAJB9, ZBTB5, COPS2, DNAJA1, CHMP2B, HBEGF, CNIH1, NOP16, PDE4B, RSL24D1, UBC, HIGD1A, BTG3, TLE1, CMTM6, CXCL2, UBTD2, SIX4,
ZNF281, HRH1, RASGEF1B, PSMA2, RGS2, OSER1, TNFRSF9, STK17B, SELENOF, CXCL8, BYSL, DCUN1D3, KCTD5, AK6, PFDN4, SLC9A2, ILF2, CD274, CCR7, ELL2, EIF3E, HBP1, FAM107B, PNP, KCTD12,
ERRFI1, SERTAD1, NFATC2, DUSP14, UAP1, SUMO1, ZNF394, PLAUR, TNFRSF10D, FOSL1, PPP3R1, VCAM1, HMOX1, HNRNPC, DCN, LRRC59, RNF19B, NANS, LOC102724594, AEN, ARF4, CTSS, PNPLA8, GPR87, POLE3,
ANXA5, RP11-572P18.1, ZNF223, RLF, GTF2B, UBAP1, PNRC2, MSANTD3, PPP2CB, SMAP2, RP11-64B16.2, TNFRSF19, DUSP10, CD44, IRF6, ITPKC, PEA15, MMP1, KPNA2, SELENOK, ANXA2, POLR2K, ARC, MMADHC, ODC1,
UTP11, TXN, MREG, IL23A, RTN4, PSMC1, EIF2S1, PNO1, CASP3, NKX3-1, BZW1P2, PMAIP1, CXCL3, SLCO5A1, TUBB6, CTNNAL1, NPM1, BTG1, SPHK1, TOMM5, STRAP, GEM, PELO, PPIF, ZNF165

Down-regulated or lower (250):
ABCA2, AC006509.7, AC009237.8, AC255093.2, AC255361.1, ADAMTS7, ADAMTS7P4, AFG3L1P, AGAP6, AGAP9, AMT, ANKRD11, ANKRD18A, ANKRD20A1, ANKRD23, AP000347.2, AP1G2, ARHGAP33, ATG16L2, ATP13A1, ATP6AP1L, BICRA, BTBD9, CAMTA2, CAPN3,
CARD14, CCDC159, CDC27P3, CDK5RAP3, CENPT, CICP14, COL5A1, CORO6, COX6B2, CPSF1, CROCCP3, CRTC1, CSPG4P12, CTD-2006C1.10, CTD-2105E13.6, CYP3A5, CYP4F35P, CYP4V2, DCHS1, DENND4B, DMAP1, DMWD, DNAH1, DNASE1, DNHD1,
DNMT3A, DOCK6, ECHDC2, EFS, EGFL8, ENOSF1, EP400, EP400P1, FAM193B, FBRSL1, FBXO44, FGF23, FHIP2B, GALNT9, GALT, GARIN4, GDPD3, GDPGP1, GLI2, GOLGA2, GPLD1, GRIN3B, GTF2IP13, GTF2IRD2, HAUS5,
HDAC10, HDAC6, HDAC7, HECTD4, HEMK1, HEXD, HIP1R, HOOK2, HPS4, HRNR, HSFX1, HYDIN2, IDUA, IGDCC4, IL11RA, IL2RB, INPPL1, INTS1, INTS3, IQCN, IQSEC3, JMJD7-PLA2G4B, KAT2A, KCNAB3, KCNJ3,
KDM8, KIAA1328, KMT2B, KMT2D, KRT17P1, KRT17P2, LA16C-431H6.6, LCAT, LENG8, LIG1, LINC01347, LMNTD2, LRRFIP1P1, LZTS2, MAMDC4, MAN2B2, MAPK8IP3, MAST2, MATCAP1, MCF2L, MEGF6, MKI67, MLXIPL, MMP2, MSH5,
MST1, MTSS2, MUC16, MUC4, MYH7B, MYO15B, NADSYN1, NEK8, NIBAN3, NINL, NISCH, NKX6-3, NPIPB3, NRBP2, NSUN5P1, OVCH2, PABPC1L, PCDHGC5, PCED1A, PCNX3, PFN1P2, PGM5P2, PKD1, PKD1P1, PKD1P6,
PLA2G6, PLB1, PLCG1, PLEKHG2, PLEKHM1P1, PLPPR2, PLXDC1, PLXNA4, PNKP, PNMA6B, PNPLA7, POMT1, POTEI, PPIL2, PROM2, PRR36, PRRG3, PRRT1, PSMC1P1, PTPN23, PTPRS, RAB43, RAD9A, RCN3, RECQL4,
RECQL5, RGL3, RHBDF1, RP11-106M3.2, RP11-113I24.1, RP11-124L9.2, RP11-1305N21.3, RP11-206L10.2, RP11-22B23.2, RP11-274B21.2, RP11-274B21.3, RP11-274B21.4, RP11-384K6.6, RP11-599B13.6, RP11-5A19.5, RP11-602M11.4, RP3-449O17.1, RP4-631H13.6, RP5-1187M17.10, RP5-966M1.6, RPAP1, RPL26P20, RTEL1-TNFRSF6B, SARDH, SCAP,
SDHAP1, SDHAP2, SGSH, SGSM2, SIN3B, SLC12A4, SLC16A6, SLC16A8, SLC26A6, SLC27A1, SLC6A1, SMIM5, SNRNP70, SPG7, SPPL2B, STAG3L3, SZT2, TACC2, TAF1C, TBC1D3L, TBKBP1, TEN1-CDK3, TEPSIN, TLE2, TMEM198B,
TMEM63A, TMEM80, TMEM86B, TMEM94, TNK2, TNS4, TRABD, TSPOAP1, TTLL3, TUBG2, ULK1, UNC13D, UNK, VWCE, WASH2P, WASH3P, WASHC1, WDR27, WDR6, ZMIZ2, ZNF362, ZNF514, ZNF517, ZNF76, ZNG1F
